# Gallic acid (hydrate)_HepG2/C3A

Organism: Homo sapiens
Source: Harmonizome dataset Tahoe Therapeutics Tahoe 100M Perturbation Atlas
Set type: drug perturbation
Association: gene-drug perturbation associations by differential expression of gene following drug perturbation
Measurement: gene expression by RNA-seq

Gallic acid (hydrate) perturbation in HepG2/C3A cell line (Tahoe Therapeutics)

Increased expression (100):
HSP90AB1, SERPINA1, TF, HSP90AA1, PLOD2, SERPINE1, C3, P4HA1, PCBP2, SERPINA3, ENO1, VEGFA, DSPP, HIVEP2, PABPC1, HSPD1, CPE, ROBO1, BNIP3, RBPJ, HSP90B1, GBE1, ID2, APLP2, PLIN2,
KIF1B, RPL3, KTN1, DDIT4, FMNL2, ZNF292, SESTD1, MBNL2, SRRM1, INSIG2, KMT2E, UACA, QKI, ADAM9, ESYT2, MDM2, FHIP1A, ERRFI1, ASCC3, BNIP3L, ITPR2, LDHA, PTPRM, LYZ, PDIA3,
FAM13A, TRA2A, AHSG, PTBP3, GOLGA4, CRIM1, VMP1, CAMK2N1, EEF2, UBR5, KMT2C, PEG10, DNAJC12, ADGRG6, SLC2A3, EML4, MYO1B, HELZ, MLLT10, HNRNPA1, RPS6, USP47, RNF145, MAN1A1, EGLN1,
GRK3, FBF1, TMF1, IBTK, SLC11A2, DST, SPAG9, CCNL1, BIRC3, PSME4, SMARCA1, P4HB, NBR1, ARHGAP12, EPS8, UBA6, PHYHIPL, TRAM1, ERO1A, DTNA, RB1CC1, TCF7L2, CYB5R3, ZFC3H1, NEDD9

Decreased expression (100):
IGF2, TPT1, NKD1, APOB, GAPDH, FN1, GPC3, VCL, NPAS2, ITGA2, GPC6, TM4SF1, ITGAV, RPS24, GPAM, TMSB10, RPL34, SLC38A2, TIMP1, DLC1, RPLP1, STAT1, EGR1, LOC112694756, DNAH17,
RPL35A, SNTB1, ACSL4, ZMYND8, SDC4, RIGI, ABTB3, BCL2L1, HSPA5, DDX5, RPS27A, ITGB1, SLC6A14, RPS21, AHNAK, DCBLD2, SLC7A1, LRMDA, TNFSF14, ACTN4, PTCHD4, MRTFA, DHRS3, RNF213, RUNX1,
LMCD1, NINL, BMPR2, NCOA7, PLAC8, IFI6, OSMR, SMURF2, ZBTB20, ACTG1, RRBP1, NFE2L2, AMBP, TGFBI, GNB1, RPL37, CP, RALY, RPL23, SORL1, SMAD3, IER3, RPL11, SLC20A2, PTPRF,
RPS19, ARPC2, RPL38, EXT1, KRT8, RPL31, FAT1, PARP14, KLF6, EHBP1, RPL9, ZFHX3, GNAS, ARHGAP5, GRB10, LPP, EPAS1, SIPA1L1, ZNF644, APOA2, ACOX3, FRMD5, VIL1, ZNFX1, MYO1E
